UCHL5
Homo sapiens, CM4AI KOLF21J CRISPRi Gene Perturbation Atlas, Harmonizome

Up-regulated genes (339):
PLVAP, ADAD2, ANXA2R, DDX5, H1-2, EGFLAM, ERMN, TMEM179, BRICD5, CD52, IRX3, KLLN, NR4A1, TRPM8, EN1, METRNL, FEM1A, C1orf141, TARBP1, SLC39A11, DDB2, EXOC3L1, CAPN11, EBI3, TMED8,
DCAF4L1, EIF5B, SHOX2, PBRM1, SPDYC, ADAM18, MAJIN, RNF222, ATP5MGL, CDC20, MYO16, AGAP2, PARK7, RNF13, ZNF777, POGLUT3, MUCL3, AKR7A3, CCL17, APRT, PNPLA6, RSL24D1, DZIP1L, NWD2, COL18A1,
HRH4, HABP2, PRB4, SCN4B, THBS4, TEKTIP1, GINM1, PSMA7, GARIN6, SYCE3, HMX1, SLC25A6, NCAPD2, GOLGA8K, C4orf17, ZNF224, RAPSN, NOTCH2NLB, UPF2, RGPD4, DCTN6, FLNA, LGI4, ICAM4, AKR7L,
CLSPN, AMIGO1, CNTNAP4, RP1, OPTC, HNF4A, SHMT2, CDKN2A, STOML2, NOPCHAP1, C3orf49, SMC2, NUCKS1, LRRIQ4, TM6SF1, CLRN1, ZNF653, DRC5, SPMIP10, KMT5B, UBALD2, BATF2, TGM7, SP5, ETNK1,
H3-3B, RNF216, MOGAT3, COA6, C11orf68, TDRD7, AP3B1, PABPC1L2A, HAO2, SHARPIN, PIERCE2, NRN1, SRD5A3, NRAS, SIX3, IFT88, PIMREG, NOL10, PCDHGA9, ZNF319, ZNF219, ACTMAP, LIMK1, MUC20, RPA3,
COL7A1, FAM76B, VWA5B2, WNT5A, SPNS2, IRAG2, CA11, MYADML2, CHAD, MS4A13, LMO1, CD53, TEDC1, PSME3IP1, COL6A6, WFDC8, PLPP4, CCT5, PRPF40A, TCP11X2, ASIC4, NFS1, MYOM3, ADHFE1, KCTD4,
IGF2BP1, SLC25A34, GMFG, CMTM2, RFPL3, FGF7, ACADSB, PITX1, YPEL1, HNRNPA2B1, ERH, CABP4, DDA1, COX4I2, ATP5MC3, SUN2, MAP3K15, LPGAT1, MGAM, ZNG1C, RANBP1, C14orf119, TCIM, ALPG, POLR1B,
KRT81, AAAS, ZFP62, FBXO40, NRGN, ARRDC2, NTAQ1, CCDC90B, KLHL6, SAP25, PIGZ, FAAH, SPACA5, C20orf204, PTK6, GDF7, SH3RF2, MYCBP, GMCL2, PRELP, BACC1, CHRNB2, PSMD3, HDC, TK2,
PTH, ATP5MC2, CERKL, C1D, MPP4, TRAIP, RAC1, TEX30, DERL1, KMO, SCN2B, IRX4, RGPD3, PDE1B, MAP1LC3B, ACOT12, EXTL1, TRMT6, ZNF396, TRPC5OS, GBX2, SAP30BP, REST, RTF1, SERPIND1,
LEF1, WNT8B, H4C12, ZNF382, TWNK, TMEM176B, METTL25, H2BC5, DGAT2L6, CUTC, BEX2, ZNF697, TMEM151A, RIPK4, GYS2, AKR1B15, ENTPD8, SIX6, PLCXD3, DEFB124, PRSS50, TIGD3, LRCOL1, IRF5, SECISBP2,
TMEM230, IQCF1, DAD1, POLR3D, PTGER1, ERVV-1, PCDHGA12, MAGEA4, KLHL34, SLC29A1, VIT, PIK3R5, CHRND, CD79A, MTUS2, SNRPD1, VSTM2B, PNN, C15orf62, NAP1L1, DUSP6, FNDC8, CHTF8, NCLN, TSPAN19,
ZSCAN22, MCRS1, ANKS4B, C3orf85, MINDY4, H3C7, NYAP2, FCN3, GLUD2, PFKFB3, PRR15L, GCSAM, TOP6BL, ZNRF1, KLHL35, SLC25A26, ZNF404, B3GNT3, SMLR1, MEIOSIN, IMMP1L, PANK4, TOPBP1, MEFV, MAP1B,
PPP1R3C, CENPF, PFN1, NUP37, MFSD6, ZNG1A, GSC2, PAGE2B, CENPW, C16orf78, ZNF343, R3HDML, SLC6A1, FBXO32, HMGN1, SNRPD2, DPP3, CKM, ADRM1, LRRC74B, C6orf163, MKI67, GRIN2C, ITPK1, CCT2,
PTPRQ, OR6J1, FASTKD2, GSDMB, ABCA4, MID1IP1, TCEA1, TCEANC, RAD21L1, NKX1-2, AURKB, RYR1, PRKAB1, NR4A3
